Set: Facilitator Superfamily 7C Motility GSE83125 1
Species: Mus musculus
Database: Enrichr library RNAseq Automatic GEO Signatures Mouse
Study: GSE83125
Set type: genes differentially expressed between conditions of a GEO RNA-seq study

Up-regulated or higher (250):
Ffar4, Patj, Frat2, Areg, Txnrd1, Kdm7a, Abl2, Sqstm1, Klf10, Gdf15, Klhl21, Insig1, S100a10, Hapstr1, Il6st, Ints6l, Zfand2a, Pmaip1, Ccl3, Gm45038, Gnat3, Tmcc1, Eps8, Pan3, Rslcan18,
Gjc3, Chd2, Prdm1, Gm4609, Hfm1, AI607873, Ccl2, Gm42927, Cass4, Smcr8, Hccs, Arl6ip1, Jag1, Gm17131, Gm12164, Cxcl1, Fgd4, Gclc, Eid3, Btg1, Ereg, Lmna, Slc25a25, Ercc6, Cpeb2,
Slc35b2, Hspa13, Cd2, Fbxo30, Mmp19, Fzd8, Slc38a2, Bicdl2, Per2, Gm42669, Ifrd1, Fosb, Lpin2, Syne1, Cd274, Gm5475, Pcf11, Atg2a, Dclre1c, Rgs2, H4c16, Chic2, Taf4b, Fosl1, Ell,
Ccl7, Zfp36l1, Trim25, Plekhn1, Aim2, Vps37b, Hectd4, Gpat3, Cers5, Fos, Perp, Gm10382, St8sia4, Clec4a2, Dab2, Adrb2, Nabp1, Slc48a1, St7l, Lepr, Tmem63b, Hspa8, Serpine1, Slc7a11, Slc40a1,
Rnasel, Bub1b, Arid5b, Hmox1, AI314180, Mdm2, Jmjd1c, Slc2a1, Adgrv1, Noct, Tsc22d2, Procr, Reps2, Sphk1, Ankrd28, Mcam, Hmgcr, Dusp10, Csf2, Tcp11l2, Ccnl1, Il13ra1, Eeig2, Dmxl2, Tmem156,
Zbtb10, Kpna2-ps, Clcf1, Rb1cc1, Cxcl10, Mst1r, Serpinb1a, Cxcl3, Stam2, Erc1, Nasp, Tcim, Ypel5, Brd2, Uap1, Tasl2, Btg2, Mitf, Ccl4, Emp1, Il6, Ppp1r15a, Ccr1, Ano8, Esyt2,
Efr3b, Pnrc1, Fam111a, Tgif1, Maff, Fbxl5, B3gat2, Ubc, Gclm, Oasl1, Klf6, Kctd13, Slc1a5, Tgif2, Atf6, Dnajb9, Dgka, Egr2, Slc22a5, Tacc2, Rcan1, Txn1, Thap6, Clk1, Dusp1,
P2ry10b, Mafk, Hbegf, Ier3, Akr1b8, Pros1, Myo18b, 3110001I22RIK, Cxcl2, Rgs1, Tmem198b, Zswim4, Rffl, Rgcc, Ccng2, Irs2, Phlda1, Ttc39c, Ero1a, Gabbr1, Kdelr2, Zbtb11, Perm1, Slc35f5, Poglut2,
Slpi, Cav1, Il5ra, Wdr44, Gvin-ps2, Mmp13, Tob1, Prdx1, Plaur, Ctsc, Nek1, Tom1l2, Nrg4, Lrp8, Cidec, Arl13b, Dnaaf9, Entpd1, Cdk2ap1rt, Nus1, Zfp36, Prox1, Ldlr, Arl1, Nucb2,
Cyb5a, Zc3h7a, Ninj1, Gm44715, Plk3, Sag, Mid1ip1, Osgin1, Uhrf2, Rasgef1b, Rpl17-ps8, Cyp2ab1, Ppp1r10, Mcoln2, Lcor, Ier5, Csrnp1, Osm, Bach1, Atp6v1b2, Srxn1, Slc20a1, Zbtb21, Dysf, Mapk6

Down-regulated or lower (250):
Zfpl1, Myo1g, Dedd, Mlst8, Cyth4, Naa40, Irgm1, Sash3, Fchsd1, 2610021A01Rik, Ptpn6, Rps6ka1, Trim21, Rtn2, GM20671, Trim66, Stat5a, Dusp3, Zfp598, Capn15, Gngt2, Ddx51, Slco4a1, Ptpn21, Ctu2,
Taok2, Rnf8, Ltf, Batf, Tstd2, Mrtfa, Map3k11, Tigd5, Fbxo45, Trim35, Scn1b, Abt1, Lox, Mfap1b, Ino80c, Ino80e, Exoc8, Pid1, Trim36, Parp9, Hjurp, Xkr8, Tmem268, Ubr7, Aatf,
Ripor1, Arl5c, Cyp2f2, Pik3r2, Gm9892, Tgfbr2, Cdk7, Ncbp3, Cxcr1, Parp14, Foxp4, Pygo2, Cops7b, Zfp553, Tecpr1, Tbc1d2b, Hsdl1, L3mbtl2, Irf2bp1, Tmem229b, Tlnrd1, Sowahd, Zfp87, Gatc, Usp30,
Zik1, Cdr2, Penk, Zfp628, Ncdn, Ppil1, Nop9, Mon1b, Dnajc18, Cog1, Slc45a4, Eif5, Aars1, Atp13a2, 2410002F23Rik, Stat5b, Zfp46, Mov10, Rab3il1, Aggf1, Arhgef40, Zfyve21, Cyld, Plekho1, Smpd2,
Sh2b1, Snapin, Wdr11, Dtx4, Cry1, Lrrc25, Cd300ld, Ikzf1, Eral1, Adprs, Bnip3l-ps, Mrpl22, Zfp90, Trim32, Tbc1d30, Pole3, Kctd12b, Jdp2, Apeh, Rufy3, Haus3, Ptprf, Fbxo3, Tfeb, Ikbke,
Dbr1, Zfp125, Ciao3, Nrros, Abraxas2, Sipa1, Polr3f, Pwp2, Tmem51, Ptcd1, Cdan1, Traf2, Gosr1, Tbl3, Dph2, Adora2b, Rad17, Ppm1n, Cbfa2t2, Stambp, Sh2d3c, Tmem263, Fpgs, Arel1, Bhlhe41,
Fignl2, Ttyh2, Fam8a1, Zswim1, Polr2b, Zfp64, Cyfip2, Dtx3l, Haspin, Rrp8, Ankrd49, Fam217b, Asap1, Nbn, Nle1, Pgpep1, Card11, Tti2, Lad1, Chrnb2, Chst14, Zfp346, Msantd4, Dmap1, Zfp770,
Adora2a, Brd7, Polr1b, Nol6, Ddx28, Bcl2l1, Rad1, Cpap, Gpatch1, Creb3l1, mt-Nd5, Slc30a1, Tsc22d4, Snapc1, Inpp5b, Dvl3, Patz1, Cd300ld3, Ssh1, Arl5a, Abi3, Tnnt2, Gpr35, Abhd13, Gtf3c3,
Gna15, Zhx1, Hdac6, Pex10, S1pr4, Tamalin, Fads3, Wdr6, Def6, Prr12, Natd1, Map6, Arl14ep, Fam20c, Gtf3c4, Thoc3, Fam222b, Rnf145, Itpkb, C130050O18Rik, Zfpm1, Tk2, Rbm17, Zfp105, Slc2a6,
Alas1, Coa5, Mrps2, Plat, Gabrp, Iqsec2, Gm21092, Bag4, Ppp1r8, Bahd1, Wdr77, P2rx7, Fzd1, Wdr74, Rhoq, Triobp, Prr35, Apol7c, Pwwp2b, GM42688, Phax, Adar, Fam53c, Mapk7, Fndc9
